Set: CPC006 HT115 6H-fk506-22.2
Species: Homo sapiens
Database: Enrichr library LINCS L1000 Chem Pert
Set type: genes differentially expressed after treatment with a drug or compound
Resource: https://clue.io/

Up-regulated or higher (129):
- EID1 (EP300 interacting inhibitor of differentiation 1)
- RARB (retinoic acid receptor beta)
- HADHA (hydroxyacyl-CoA dehydrogenase trifunctional multienzyme complex subunit alpha)
- G6PC2 (glucose-6-phosphatase catalytic subunit 2)
- LIMK2 (LIM domain kinase 2)
- AKAP13 (A-kinase anchoring protein 13)
- CTRB2 (chymotrypsinogen B2)
- KIRREL1 (kirre like nephrin family adhesion molecule 1)
- ABHD2 (abhydrolase domain containing 2, acylglycerol lipase)
- KRT5 (keratin 5)
- GABBR2 (gamma-aminobutyric acid type B receptor subunit 2)
- APOOL (apolipoprotein O like)
- BRD3OS (BRD3 opposite strand)
- BMP7 (bone morphogenetic protein 7)
- GGCX (gamma-glutamyl carboxylase)
- BRCA2 (BRCA2 DNA repair associated)
- ITGB3 (integrin subunit beta 3)
- NAV2 (neuron navigator 2)
- CDKN1C (cyclin dependent kinase inhibitor 1C)
- CD8B (CD8 subunit beta)
- RACK1 (receptor for activated C kinase 1)
- RTN3 (reticulon 3)
- PGM5 (phosphoglucomutase 5)
- C6orf47 (chromosome 6 open reading frame 47)
- ASGR2 (asialoglycoprotein receptor 2)
- ALDH3B1 (aldehyde dehydrogenase 3 family member B1)
- RPS16 (ribosomal protein S16)
- FASTKD1 (FASTK mitochondrial RNA regulator 1)
- CD33 (CD33 molecule)
- ADH5 (alcohol dehydrogenase 5 (class III), chi polypeptide)
- GYG2 (glycogenin 2)
- AFM (afamin)
- ACO2 (aconitase 2)
- IFNA2 (interferon alpha 2)
- HNRNPF (heterogeneous nuclear ribonucleoprotein F)
- LGALS14 (galectin 14)
- ATAD2 (ATPase family AAA domain containing 2)
- ATP6V0E1 (ATPase H+ transporting V0 subunit e1)
- PPIA (peptidylprolyl isomerase A)
- TBC1D1 (TBC1 domain family member 1)
- KRT4 (keratin 4)
- PGM1 (phosphoglucomutase 1)
- DYRK1B (dual specificity tyrosine phosphorylation regulated kinase 1B)
- BUB1 (BUB1 mitotic checkpoint serine/threonine kinase)
- ECEL1 (endothelin converting enzyme like 1)
- ABCC2 (ATP binding cassette subfamily C member 2)
- NRG1 (neuregulin 1)
- OGG1 (8-oxoguanine DNA glycosylase)
- KRT84 (keratin 84)
- ATP2A3 (ATPase sarcoplasmic/endoplasmic reticulum Ca2+ transporting 3)
- DMAC2 (distal membrane arm assembly component 2)
- ARHGEF6 (Rac/Cdc42 guanine nucleotide exchange factor 6)
- CD40 (CD40 molecule)
- CDK10 (cyclin dependent kinase 10)
- VIPAS39 (VPS33B interacting protein, apical-basolateral polarity regulator, spe-39 homolog)
- GORASP2 (golgi reassembly stacking protein 2)
- PNLIPRP2 (pancreatic lipase related protein 2 (gene/pseudogene))
- GRM1 (glutamate metabotropic receptor 1)
- RC3H2 (ring finger and CCCH-type domains 2)
- ALDH1A2 (aldehyde dehydrogenase 1 family member A2)
- ASMT (acetylserotonin O-methyltransferase)
- ARL2BP (ARF like GTPase 2 binding protein)
- PMAIP1 (phorbol-12-myristate-13-acetate-induced protein 1)
- CEP104 (centrosomal protein 104)
- FBXW10B (F-box and WD repeat domain containing 10B)
- TG (thyroglobulin)
- ST3GAL6 (ST3 beta-galactoside alpha-2,3-sialyltransferase 6)
- RAB5A (RAB5A, member RAS oncogene family)
- PKP3 (plakophilin 3)
- NPBWR2 (neuropeptides B and W receptor 2)
- CDK6 (cyclin dependent kinase 6)
- LAMB1 (laminin subunit beta 1)
- IGF2R (insulin like growth factor 2 receptor)
- SHTN1 (shootin 1)
- BRAP (BRCA1 associated protein)
- ANO1 (anoctamin 1)
- CD55 (CD55 molecule (Cromer blood group))
- ELAVL4 (ELAV like RNA binding protein 4)
- ATP5MG (ATP synthase membrane subunit g)
- CENPN (centromere protein N)
- NABP1 (nucleic acid binding protein 1)
- HNRNPA3 (heterogeneous nuclear ribonucleoprotein A3)
- KCNK5 (potassium two pore domain channel subfamily K member 5)
- NR0B1 (nuclear receptor subfamily 0 group B member 1)
- CEP135 (centrosomal protein 135)
- BCLAF1 (BCL2 associated transcription factor 1)
- CNOT2 (CCR4-NOT transcription complex subunit 2)
- FZD1 (frizzled class receptor 1)
- B4GALT4 (beta-1,4-galactosyltransferase 4)
- XIST (X inactive specific transcript)
- KNG1 (kininogen 1)
- MAVS (mitochondrial antiviral signaling protein)
- PDE4DIP (phosphodiesterase 4D interacting protein)
- ITGB5 (integrin subunit beta 5)
- EPS8L1 (EPS8 signaling adaptor L1)
- CHRD (chordin)
- ATP6V0A1 (ATPase H+ transporting V0 subunit a1)
- IREB2 (iron responsive element binding protein 2)
- DERA (deoxyribose-phosphate aldolase)
- NCAPD3 (non-SMC condensin II complex subunit D3)
- ACOX1 (acyl-CoA oxidase 1)
- HNRNPDL (heterogeneous nuclear ribonucleoprotein D like)
- ADGRD2 (adhesion G protein-coupled receptor D2)
- CNOT8 (CCR4-NOT transcription complex subunit 8)
- BCL6 (BCL6 transcription repressor)
- DDX19A (DEAD-box helicase 19A)
- BAZ2A (bromodomain adjacent to zinc finger domain 2A)
- WWC2 (WW and C2 domain containing 2)
- LSM14A (LSM14A mRNA processing body assembly factor)
- DZIP1 (DAZ interacting zinc finger protein 1)
- SMYD3 (SET and MYND domain containing 3)
- UTP25 (UTP25 small subunit processome component)
- CELF2 (CUGBP Elav-like family member 2)
- BABAM2 (BRISC and BRCA1 A complex member 2)
- CEP57 (centrosomal protein 57)
- LINC00115 (long independently transcribed non-coding RNA 115)
- PMP22 (peripheral myelin protein 22)
- KLHDC8A (kelch domain containing 8A)
- ANGPT2 (angiopoietin 2)
- RASGRF1 (Ras protein specific guanine nucleotide releasing factor 1)
- NR2F6 (nuclear receptor subfamily 2 group F member 6)
- ATP9B (ATPase phospholipid transporting 9B)
- DHRS12 (dehydrogenase/reductase 12)
- HBS1L (HBS1 like translational GTPase)
- MARS1 (methionyl-tRNA synthetase 1)
- PMPCA (peptidase, mitochondrial processing subunit alpha)
- NPAS1 (neuronal PAS domain protein 1)
- NFX1 (nuclear transcription factor, X-box binding 1)
- CAMSAP1 (calmodulin regulated spectrin associated protein 1)

Down-regulated or lower (106):
- CDHR1 (cadherin related family member 1)
- EIF4EBP1 (eukaryotic translation initiation factor 4E binding protein 1)
- WASHC3 (WASH complex subunit 3)
- CFAP68 (cilia and flagella associated protein 68)
- KDM5A (lysine demethylase 5A)
- CTAG2 (cancer/testis antigen 2)
- FRYL (FRY like transcription coactivator)
- CLDN18 (claudin 18)
- IPO7 (importin 7)
- DCTN1 (dynactin subunit 1)
- MYCBP2 (MYC binding protein 2)
- NOP14-AS1 (NOP14 antisense RNA 1)
- DUSP4 (dual specificity phosphatase 4)
- CDC25B (cell division cycle 25B)
- SINHCAF (SIN3-HDAC complex associated factor)
- NUBP2 (NUBP iron-sulfur cluster assembly factor 2, cytosolic)
- ENOPH1 (enolase-phosphatase 1)
- CCL5 (C-C motif chemokine ligand 5)
- ISYNA1 (inositol-3-phosphate synthase 1)
- LINS1 (lines homolog 1)
- CD47 (CD47 molecule)
- CCND3 (cyclin D3)
- AHNAK (AHNAK nucleoprotein)
- ARFIP1 (ARF interacting protein 1)
- ITGB4 (integrin subunit beta 4)
- OR1D2 (olfactory receptor family 1 subfamily D member 2)
- FCER1G (Fc epsilon receptor Ig)
- AKR1C1 (aldo-keto reductase family 1 member C1)
- GTF3C1 (general transcription factor IIIC subunit 1)
- AXIN1 (axin 1)
- NFKBIA (NFKB inhibitor alpha)
- LGR5 (leucine rich repeat containing G protein-coupled receptor 5)
- E2F5 (E2F transcription factor 5)
- CHRNA5 (cholinergic receptor nicotinic alpha 5 subunit)
- BEX4 (brain expressed X-linked 4)
- LHFPL6 (LHFPL tetraspan subfamily member 6)
- KLHL9 (kelch like family member 9)
- OXA1L (OXA1L mitochondrial inner membrane insertase)
- KCNN4 (potassium calcium-activated channel subfamily N member 4)
- MICALL1 (MICAL like 1)
- PWP1 (PWP1 homolog, endonuclein)
- GJD2 (gap junction protein delta 2)
- BCR (BCR activator of RhoGEF and GTPase)
- JADE2 (jade family PHD finger 2)
- TJAP1 (tight junction associated protein 1)
- DDR1 (discoidin domain receptor tyrosine kinase 1)
- ALX3 (ALX homeobox 3)
- IGF2R (insulin like growth factor 2 receptor)
- LILRA5 (leukocyte immunoglobulin like receptor A5)
- ATP6V1D (ATPase H+ transporting V1 subunit D)
- HAUS4 (HAUS augmin like complex subunit 4)
- CTSD (cathepsin D)
- PRKACA (protein kinase cAMP-activated catalytic subunit alpha)
- COPS7B (COP9 signalosome subunit 7B)
- GATA3 (GATA binding protein 3)
- DAAM2 (dishevelled associated activator of morphogenesis 2)
- PRAF2 (PRA1 domain family member 2)
- MGRN1 (mahogunin ring finger 1)
- ABHD17A (abhydrolase domain containing 17A, depalmitoylase)
- BNC2 (basonuclin zinc finger protein 2)
- EHMT1 (euchromatic histone lysine methyltransferase 1)
- CFAP410 (cilia and flagella associated protein 410)
- DMAC2L (distal membrane arm assembly component 2 like)
- GATA1 (GATA binding protein 1)
- HOXD10 (homeobox D10)
- MELK (maternal embryonic leucine zipper kinase)
- CUL4B (cullin 4B)
- PTPRO (protein tyrosine phosphatase receptor type O)
- EPRS1 (glutamyl-prolyl-tRNA synthetase 1)
- GALE (UDP-galactose-4-epimerase)
- ATP2B2 (ATPase plasma membrane Ca2+ transporting 2)
- ABHD6 (abhydrolase domain containing 6, acylglycerol lipase)
- HEBP1 (heme binding protein 1)
- PSMD10 (proteasome 26S subunit, non-ATPase 10)
- PPP2R5D (protein phosphatase 2 regulatory subunit B'delta)
- CDK5RAP3 (CDK5 regulatory subunit associated protein 3)
- LDHC (lactate dehydrogenase C)
- NRAS (NRAS proto-oncogene, GTPase)
- IGF2BP2 (insulin like growth factor 2 mRNA binding protein 2)
- CORO1A (coronin 1A)
- TATDN2 (TatD DNase domain containing 2)
- ELF4 (E74 like ETS transcription factor 4)
- EFNA4 (ephrin A4)
- TARBP1 (tRNA guanosine 2 -O-methyltransferase TARBP1)
- ENDOU (endonuclease, poly(U) specific)
- FBXL6 (F-box and leucine rich repeat protein 6)
- DHRS2 (dehydrogenase/reductase 2)
- TP53BP2 (tumor protein p53 binding protein 2)
- SCP2 (sterol carrier protein 2)
- TRIB1 (tribbles pseudokinase 1)
- EIF2B4 (eukaryotic translation initiation factor 2B subunit delta)
- SKIC2 (SKI2 subunit of superkiller complex)
- TLE1 (TLE family member 1, transcriptional corepressor)
- SLC35F2 (solute carrier family 35 member F2)
- ARL4C (ARF like GTPase 4C)
- POLD4 (DNA polymerase delta 4, accessory subunit)
- KCNS1 (potassium voltage-gated channel modifier subfamily S member 1)
- MISP (mitotic spindle positioning)
- PTPRK (protein tyrosine phosphatase receptor type K)
- CADM1 (cell adhesion molecule 1)
- SATB1 (SATB homeobox 1)
- LONP2 (lon peptidase 2, peroxisomal)
- CNIH1 (cornichon family member 1)
- AGL (amylo-alpha-1,6-glucosidase and 4-alpha-glucanotransferase)
- PCBD1 (pterin-4 alpha-carbinolamine dehydratase 1)
- NALF2 (NALCN channel auxiliary factor 2)
